Screen: Increased/decreased resistance to virus in Vero-E6|VERO C1008, Virus: SARS-CoV-2 ( isolate BetaCoV/France/ IDF0372/2020) 0.005 MOI
Species: Chlorocebus sabaeus
Database: BioGRID ORCS
Description: A genome-wide CRISPR knockout screen was carried out in African green monkey Vero E6 cells exposed to the SARS-CoV-2 isolate BetaCoV/France/IDF0372/2020 to identify enriched proviral gene hits (positive scores) and depleted antiviral gene hits (negative scores).
Cells: Vero-E6|VERO C1008 (African green monkey kidney cell line)
Setup: Virus Exposure, 11 Days, Virus: SARS-CoV-2 ( isolate BetaCoV/France/ IDF0372/2020) 0.005 MOI
Phenotype: response to virus
Library: African green monkey CRISPRn  (CP0070) (CRISPRn, knockout, Cas9)
Format: Pool, positive and negative selection
Genes scored: 20928
Analysis: Log2 Fold Change (L2FC)
Hit criterion: Score.1 (Z-score) > 1.96 OR Score.1 (Z-score) < -1.96
Study: Rebendenne A (2022), PMID 35879413

Hits (413):
ACE2 ARID1A SMARCA4 RAD54L2 CTSL KDM6A PCBD1 UBXN7 EP300 SRRD DRG1 CNOT4 DPF2 TRAF3 DYRK1A VPS35 ZC3H15 HMGB1 OR51A1P SMARCC1 PHIP KDM4A RMC1 MED12 KMT2D
STK11 TADA2B PHF6 SNX27 SMARCE1 SUPT20H SMAD4 AHR ELOA MAP2K3 LDB1 FBXO11 SS18 RBM47 PARP14 DHX29 JMJD6 HAT1 MED13 MAPK14 DLGAP3 TAF5L GLIS3 PPIG PHPT1
WASHC4 103239120 ZBTB10 TP53 GDI2 CYP2C19 MASP2 LOC103235697 CREBBP BRWD1 CRLS1 C2H20orf96 VPS26A LRRC38 OR6J1 KIRREL1 MLLT1 AMBRA1 IGF2BP3 SCAF4 ARHGAP10 TACR2 H2AZ1 EED SRGAP3
HNRNPK SOCS3 CELF1 SPTY2D1 CCNO KCNIP2 SEC22A SDC4 PCGF1 LOC103242151 SUV39H1 KCTD1 SH3PXD2A CLDN34 CFTR STK40 CDKN1A KLRG2 USP26 AOC2 S100A3 CIDEC MSH3 SMIM10L3 FCRL5
ITIH1 SLC4A4 CXCL17 MS4A1 GSK3B GNAT1 EIF4E2 LRSAM1 LOC103224842 ART3 TMEM263 VRK2 ADAMTS13 TRMT10A LOC103225882 LOC103223059 WDCP LOC103232527 NFXL1 MIDEAS ANGPTL1 NOX5 HFM1 ARNT 103235748
FAM110D SSTR4 HNF1B HNF1A CDAN1 ZHX3 TRAF2 MED23 SPPL3 ZNF24 RGS12 ARID4B ZNF146 VSIG10L2 EZH2 LOC103232182 IL13 LOC103226025 BLOC1S2 OTUD6B LOC103221425 TMEM170B RABGAP1 SNRPF 103222912
MYOD1 NUFIP2 NO_SITE_172 LOC103244110 LOC103221763 CTDSPL LOC103233517 103243339 RNF125 DCC DNAJB13 NEK4 PLIN1 LOC103245089 ZBTB7B PSIP1 DTWD2 PAFAH1B2 PARL ARHGAP44 SELENOF SPATA4 CTNND1 ZNF143 BNC2
ISG20L2 CAPNS2 FIP1L1 ANO9 AMPD2 NCR1 SPRY2 NME9 TADA1 KRT34 BCKDHA PFKFB2 SLC10A5 ERI3 DRC8 CHRNB2 PLAAT2 BCDIN3D LOC103229287 MAJIN TMC8 ZNF414 SLC26A8 ANGPTL7 CAGE1
CCDC66 CLEC9A OGN LOC103234241 TMEM270 KPNA6 ABCF2 CCL20 SERPINB9 SPATA25 RAB21 PLPP2 SMARCB1 HEPHL1 C12H9orf50 GRIN2A EXO5 LOC103241665 SLC71A1 DPY19L3 PCNX4 HYCC2 ERLIN2 SLC10A1 GULP1
CDH5 CX3CL1 PER3 KMT2C HOXB7 PNLIPRP3 OSER1 TBATA CDH13 SIAH1 TMEM94 NO_SITE_177 CLK1 CDRT4 FBXW5 GDF15 LOC103243847 OR6V1 KIF20A FAF1 WNT5B MRTFA OPN1SW PLEKHH2 LOC103235720
TEX13D MED10 MTF2 CHFR METTL21A ANKHD1 PPM1E PLEKHG3 LOC103235591 GLP1R SIPA1 PCDH20 MYH15 KLK12 AIRE LIPK FCGR2A FGF19 TMEM135 PEMT HERC4 BIRC2 AURKA LOC103231329 TAOK3
ABHD17A NUAK1 LOC103247697 N4BP1 IGF1 NFKBIL1 LY6E NDOR1 NUDCD3 MDC1 ADNP SEPHS2 VMA21 KDSR DERPC PGGT1B KDM1A PNPT1 PSMG1 RTCB IFFO2 PPP5C ZNF274 USP38 P4HB
HNRNPA0 MRPS12 DOHH G6PD TRIP12 TTI2 LOC103224854 NHERF2 MAD2L2 DDX1 ACIN1 RPL28 103225749 MRPL4 HTT POT1 NSD1 CHD2 FBXW7 SLC25A26 FBXO42 TRIT1 PIAS1 NKRF GATAD1
MYH9 EMC7 UBA6 SIRT6 ATXN10 PDE6G MRPL11 DOLK MRPL57 PYROXD1 DDX28 ADAT2 LOC103216223 PSTK MRPS14 MRPL28 HEMK2 GEMIN8 SLC37A1 AARS2 SARS2 PCBP1 POLE3 PTPA CENPP
DSCC1 DICER1 SMG7 CWF19L1 TPI1 HSPA8 KERA SPATA6 COASY TWNK UNC45A FNTB NMT1 OTUD5 PRDX1 HSD17B10 NXT1 SCAF1 ASF1A MAPK1 TUFM MVD MED16 MARS2 ZNF518A
ZMYM2 DR1 CCNL1 BCS1L CBFB KDM8 SEC22B DCPS VEZT DNAJC11 XPO5 METTL14 NONO RNF4 TUBE1 DNAAF10 MMGT1 VPS25 BAZ1B IMPDH2 PIAS2 RERE SENP3 CHORDC1 DNLZ
FARS2 H1-4 WARS2 RLF TEDC1 ASB7 XRCC3 BPTF ANKRD49 CHD7 CABIN1 CTC1 HIRA
